Organism: Homo sapiens
Source: Enrichr library LINCS L1000 Chem Pert
Set type: genes differentially expressed after treatment with a drug or compound
Resource: https://clue.io/

Up-regulated or higher (64):
- AASS (aminoadipate-semialdehyde synthase)
- ADCY2 (adenylate cyclase 2)
- ADH5 (alcohol dehydrogenase 5 (class III), chi polypeptide)
- AKIRIN2-AS1
- AKR1A1 (aldo-keto reductase family 1 member A1)
- ALG12 (ALG12 alpha-1,6-mannosyltransferase)
- APC (APC regulator of Wnt signaling pathway)
- APC2 (APC regulator of Wnt signaling pathway 2)
- ARHGAP33 (Rho GTPase activating protein 33)
- ATF7IP (activating transcription factor 7 interacting protein)
- ATP2A3 (ATPase sarcoplasmic/endoplasmic reticulum Ca2+ transporting 3)
- C1orf56 (chromosome 1 open reading frame 56)
- C5 (complement C5)
- CAV1 (caveolin 1)
- CAV2 (caveolin 2)
- CCL25 (C-C motif chemokine ligand 25)
- CCND2 (cyclin D2)
- CDC14B (cell division cycle 14B)
- CEP104 (centrosomal protein 104)
- CEP76 (centrosomal protein 76)
- CLCNKB (chloride voltage-gated channel Kb)
- CLIP1 (CAP-Gly domain containing linker protein 1)
- CNTN1 (contactin 1)
- COCH (cochlin)
- COIL (coilin)
- COLGALT2 (collagen beta(1-O)galactosyltransferase 2)
- CSF2RA (colony stimulating factor 2 receptor subunit alpha)
- CSF3R (colony stimulating factor 3 receptor)
- DLD (dihydrolipoamide dehydrogenase)
- DR1 (down-regulator of transcription 1)
- DYSF (dysferlin)
- EDA (ectodysplasin A)
- EIF3M (eukaryotic translation initiation factor 3 subunit M)
- ELF5 (E74 like ETS transcription factor 5)
- ERAL1 (Era like 12S mitochondrial rRNA chaperone 1)
- ETF1 (eukaryotic translation termination factor 1)
- FLJ42627 (uncharacterized LOC645644)
- FOXC2 (forkhead box C2)
- FRS3 (fibroblast growth factor receptor substrate 3)
- GADD45A (growth arrest and DNA damage inducible alpha)
- GADD45B (growth arrest and DNA damage inducible beta)
- GAPDH (glyceraldehyde-3-phosphate dehydrogenase)
- GRN (granulin precursor)
- GUCY1B1 (guanylate cyclase 1 soluble subunit beta 1)
- GUCY1B2 (guanylate cyclase 1 soluble subunit beta 2 (pseudogene))
- GYS1 (glycogen synthase 1)
- HBB (hemoglobin subunit beta)
- HLA-DRA (major histocompatibility complex, class II, DR alpha)
- HNF4G (hepatocyte nuclear factor 4 gamma)
- IGHM (immunoglobulin heavy constant mu)
- JPT2 (Jupiter microtubule associated homolog 2)
- KAZN (kazrin, periplakin interacting protein)
- MNAT1 (MNAT1 component of CDK activating kinase)
- NAXD (NAD(P)HX dehydratase)
- NKAPD1 (NKAP domain containing 1)
- NR4A2 (nuclear receptor subfamily 4 group A member 2)
- NRG1 (neuregulin 1)
- PLXDC1 (plexin domain containing 1)
- PTMA (prothymosin alpha)
- RFX1 (regulatory factor X1)
- SIRT3 (sirtuin 3)
- TBC1D1 (TBC1 domain family member 1)
- VIPAS39 (VPS33B interacting protein, apical-basolateral polarity regulator, spe-39 homolog)
- ZNF148 (zinc finger protein 148)

Down-regulated or lower (25):
TSPAN6, ARID5B, OPLAH, IL6ST, ADA, HAVCR1, HTR3A, NPY, RFC5, ATP9A, CERK, ATP2B2, L1TD1, HTRA1, BLMH, CLOCK, GARRE1, DAG1, DTNA, H4C4, NXT1, MAP3K12, CD8B, DYNLL1, L1CAM

Set: CPC001 HA1E 6H-ag 556-10.0
